MGS1015 Murine C2C12 myotube 24h diff E1A dedifferentiation induction YH47 mutant v control GSE28457
Mus musculus, Enrichr library SysMyo Muscle Gene Sets

Study: GSE28457
Set type: genes differentially expressed in disease samples or models against controls
Resource: http://sys-myo.rhcloud.com/

Up-regulated or higher (90):
- 1300002E11Rik (RIKEN cDNA 1300002E11 gene)
- 2510009E07Rik (RIKEN cDNA 2510009E07 gene)
- Agpat2 (1-acylglycerol-3-phosphate O-acyltransferase 2)
- Aldh5a1 (aldhehyde dehydrogenase family 5, subfamily A1)
- Ankrd1 (ankyrin repeat domain 1)
- Atp11b (ATPase, class VI, type 11B)
- Atp6v0e2 (ATPase, H+ transporting, lysosomal V0 subunit E2)
- AW549877
- B4galt4 (UDP-Gal:betaGlcNAc beta 1,4-galactosyltransferase, polypeptide 4)
- Bhlhb9 (basic helix-loop-helix domain containing, class B9)
- Blvra (biliverdin reductase A)
- Brd9 (bromodomain containing 9)
- Brms1l (breast cancer metastasis-suppressor 1-like)
- Capn7 (calpain 7)
- Ccdc181 (coiled-coil domain containing 181)
- Ccn1 (cellular communication network factor 1)
- Ccn2 (cellular communication network factor 2)
- Ccnl2 (cyclin L2)
- Cd14 (CD14 antigen)
- Cela1 (chymotrypsin-like elastase family, member 1)
- Celf5 (CUGBP, Elav-like family member 5)
- Cenpc1 (centromere protein C1)
- Chd1l (chromodomain helicase DNA binding protein 1-like)
- Chd9 (chromodomain helicase DNA binding protein 9)
- Chfr (checkpoint with forkhead and ring finger domains)
- Clk1 (CDC-like kinase 1)
- Crot (carnitine O-octanoyltransferase)
- Csgalnact2 (chondroitin sulfate N-acetylgalactosaminyltransferase 2)
- Dhrs13 (dehydrogenase/reductase 13)
- Dhx36 (DEAH-box helicase 36)
- Dmxl2 (Dmx-like 2)
- Dnajc12 (DnaJ heat shock protein family (Hsp40) member C12)
- Exoc6 (exocyst complex component 6)
- Fez2 (fasciculation and elongation protein zeta 2)
- Fibp (fibroblast growth factor (acidic) intracellular binding protein)
- Firre (functional intergenic repeating RNA element)
- Golm1 (golgi membrane protein 1)
- Gxylt1 (glucoside xylosyltransferase 1)
- Hmgcs1 (3-hydroxy-3-methylglutaryl-Coenzyme A synthase 1)
- Hmgn3 (high mobility group nucleosomal binding domain 3)
- Hnrnpa2b1 (heterogeneous nuclear ribonucleoprotein A2/B1)
- Hnrnph1 (heterogeneous nuclear ribonucleoprotein H1)
- Ide (insulin degrading enzyme)
- Klhl7 (kelch-like 7)
- Kprp (keratinocyte expressed, proline-rich)
- Ltv1 (LTV1 ribosome biogenesis factor)
- Mapk1ip1 (mitogen-activated protein kinase 1 interacting protein 1)
- Mblac2 (metallo-beta-lactamase domain containing 2)
- Meaf6 (MYST/Esa1-associated factor 6)
- Mettl18 (methyltransferase like 18)
- Msrb2 (methionine sulfoxide reductase B2)
- Nherf1 (NHERF family PDZ scaffold protein 1)
- Parp2 (poly (ADP-ribose) polymerase family, member 2)
- Pisd-ps1 (phosphatidylserine decarboxylase, pseudogene 1)
- Plgrkt (plasminogen receptor, C-terminal lysine transmembrane protein)
- Pnisr (PNN interacting serine/arginine-rich)
- Pon2 (paraoxonase 2)
- Prkra (protein kinase, interferon inducible double stranded RNA dependent activator)
- Ptrhd1 (peptidyl-tRNA hydrolase domain containing 1)
- Pmp22 (peripheral myelin protein 22)
- Rab24 (RAB24, member RAS oncogene family)
- Rab29 (RAB29, member RAS oncogene family)
- Rasa2 (RAS p21 protein activator 2)
- Rgs19 (regulator of G-protein signaling 19)
- Rhebl1 (Ras homolog enriched in brain like 1)
- Rlig1 (RNA 5'-phosphate and 3'-OH ligase 1)
- Rpl12 (ribosomal protein L12)
- Rps17 (ribosomal protein S17)
- Rpusd3 (RNA pseudouridylate synthase domain containing 3)
- Rwdd3 (RWD domain containing 3)
- Sanbr (SANT and BTB domain regulator of CSR)
- Slc22a23 (solute carrier family 22, member 23)
- Snx14 (sorting nexin 14)
- Srsf1 (serine and arginine-rich splicing factor 1)
- Srsf6 (serine and arginine-rich splicing factor 6)
- Tcea2 (transcription elongation factor A (SII), 2)
- Tmem150a (transmembrane protein 150A)
- Tmem50b (transmembrane protein 50B)
- Ttc19 (tetratricopeptide repeat domain 19)
- Wdr41 (WD repeat domain 41)
- Xist (inactive X specific transcripts)
- Xpo6 (exportin 6)
- Zbtb44 (zinc finger and BTB domain containing 44)
- Zfp280c (zinc finger protein 280C)
- Zfp518a (zinc finger protein 518A)
- Zfp607b (zinc finger protein 607B)
- Zfp653 (zinc finger protein 653)
- Zfp692 (zinc finger protein 692)
- Zfp703 (zinc finger protein 703)
- Zfp704 (zinc finger protein 704)
